PF-3758309
Homo sapiens, Harmonizome dataset DeepCoverMOA Drug Mechanisms of Action

Link: https://pubchem.ncbi.nlm.nih.gov/compound/25227462
Set type: drug perturbation
Association: gene-small molecule associations by differential expression of gene following small molecule perturbation
Measurement: protein expression by mass spectrometry

High expression (98):
- ALPK3 (alpha kinase 3)
- TP53 (tumor protein p53)
- JUN (Jun proto-oncogene, AP-1 transcription factor subunit)
- CREBZF (CREB/ATF bZIP transcription factor)
- F10 (coagulation factor X)
- SERPING1 (serpin family G member 1)
- TAFAZZIN (tafazzin, phospholipid-lysophospholipid transacylase)
- PIP (prolactin induced protein)
- F5 (coagulation factor V)
- DEDD2 (death effector domain containing 2)
- RAB40C (RAB40C, member RAS oncogene family)
- TAGLN (transgelin)
- SLC39A4 (solute carrier family 39 member 4)
- PTPRD (protein tyrosine phosphatase receptor type D)
- FN1 (fibronectin 1)
- PTPRF (protein tyrosine phosphatase receptor type F)
- MYO15B (myosin XVB)
- CBR1 (carbonyl reductase 1)
- QSOX1 (quiescin sulfhydryl oxidase 1)
- TMBIM6 (transmembrane BAX inhibitor motif containing 6)
- SYN2 (synapsin II)
- CPN1 (carboxypeptidase N subunit 1)
- VTN (vitronectin)
- CCDC66 (coiled-coil domain containing 66)
- TNFAIP8 (TNF alpha induced protein 8)
- MERTK (MER proto-oncogene, tyrosine kinase)
- COL14A1 (collagen type XIV alpha 1 chain)
- RNASE4 (ribonuclease A family member 4)
- TIGD5 (tigger transposable element derived 5)
- APOE (apolipoprotein E)
- XRCC5 (X-ray repair cross complementing 5)
- TMUB1 (transmembrane and ubiquitin like domain containing 1)
- PLEK (pleckstrin)
- TPM2 (tropomyosin 2)
- HBA1 (hemoglobin subunit alpha 1)
- PTPRS (protein tyrosine phosphatase receptor type S)
- SRSF9 (serine and arginine rich splicing factor 9)
- DNLZ (DNL-type zinc finger)
- C1QTNF3 (C1q and TNF related 3)
- PPP1R14B (protein phosphatase 1 regulatory inhibitor subunit 14B)
- TIMP3 (TIMP metallopeptidase inhibitor 3)
- TSPAN3 (tetraspanin 3)
- TTN (titin)
- PLEC (plectin)
- CCN2 (cellular communication network factor 2)
- CDK2AP1 (cyclin dependent kinase 2 associated protein 1)
- THBS2 (thrombospondin 2)
- NDRG2 (NDRG family member 2)
- NRXN3 (neurexin 3)
- WARS2 (tryptophanyl tRNA synthetase 2, mitochondrial)
- CRLF1 (cytokine receptor like factor 1)
- PRG4 (proteoglycan 4)
- AMPD1 (adenosine monophosphate deaminase 1)
- C19orf25 (chromosome 19 open reading frame 25)
- GUK1 (guanylate kinase 1)
- HLA-B (major histocompatibility complex, class I, B)
- ZNF503 (zinc finger protein 503)
- CKM (creatine kinase, M-type)
- GALT (galactose-1-phosphate uridylyltransferase)
- PDP2 (pyruvate dehydrogenase phosphatase catalytic subunit 2)
- SELENOK (selenoprotein K)
- ARSB (arylsulfatase B)
- HSP90AB4P (heat shock protein 90 alpha family class B member 4, pseudogene)
- SH3TC2 (SH3 domain and tetratricopeptide repeats 2)
- SEL1L3 (SEL1L family member 3)
- AXL (AXL receptor tyrosine kinase)
- MZT2A (mitotic spindle organizing protein 2A)
- ACTB (actin beta)
- PYGM (glycogen phosphorylase, muscle associated)
- CERCAM (cerebral endothelial cell adhesion molecule)
- H1-0 (H1.0 linker histone)
- ZYX (zyxin)
- CCDC158 (coiled-coil domain containing 158)
- KMT2B (lysine methyltransferase 2B)
- MXRA7 (matrix remodeling associated 7)
- HRH1 (histamine receptor H1)
- LRPAP1 (LDL receptor related protein associated protein 1)
- PCSK6 (proprotein convertase subtilisin/kexin type 6)
- LRRC49 (leucine rich repeat containing 49)
- ZNF692 (zinc finger protein 692)
- PKN1 (protein kinase N1)
- LAMB3 (laminin subunit beta 3)
- ADCK1 (aarF domain containing kinase 1)
- SRSF6 (serine and arginine rich splicing factor 6)
- TMEM64 (transmembrane protein 64)
- SELENOW (selenoprotein W)
- DPP7 (dipeptidyl peptidase 7)
- SCMH1 (Scm polycomb group protein homolog 1)
- HLA-A (major histocompatibility complex, class I, A)
- ZNF646 (zinc finger protein 646)
- CARHSP1 (calcium regulated heat stable protein 1)
- LAMA5 (laminin subunit alpha 5)
- ZNF664 (zinc finger protein 664)
- CNTNAP1 (contactin associated protein 1)
- TMPO (thymopoietin)
- TEX15 (testis expressed 15, meiosis and synapsis associated)
- BUD23 (BUD23 rRNA methyltransferase and ribosome maturation factor)
- ACSM3 (acyl-CoA synthetase medium chain family member 3)

Low expression (99):
ABTB1, KCTD2, VDR, CLIC6, C5orf34, PSRC1, RGS3, MT2A, STARD5, TNFRSF21, LGALSL, GGNBP2, ZNF317, ANKEF1, ZFAND5, ASH1L, PLEKHB2, ZFP36L2, USP37, WEE1, AREG, EWSR1, AMD1, NFKBIA, SOX4,
HLA-F, DEPDC7, IP6K2, ZNF460, PEX2, PEG10, SUV39H1, TGIF1, ATXN7L3B, AURKA, FAM86B2, MLPH, SESN1, PRSS23, GTF3A, ZNF57, TOPORS, CSNK1G3, AZIN1, COBL, RCHY1, TNFRSF12A, ARMC7, RBAK, COQ10B,
TRPC4AP, CCDC112, MMADHC, MT1L, ZFAND3, TFPI, LTBR, BBS10, STK17A, TRIM8, RAD51, IGFBP5, MTMR4, DUSP4, G2E3, ZNF638, CCDC102A, SNX10, DZIP3, TSPAN15, KLF3, KLHL21, PJA2, TMCO4, PER2,
TIMM23, MYH4, RHPN2, KLHL7, LUC7L, RNF13, SYTL3, ZNF436, SREBF1, CEBPB, ZNF417, MIER3, CNTLN, MT1E, ODC1, MICOS10, ZNF749, SMIM26, SHQ1, MIIP, CARD10, ZIC2, PDE4B, NES
